# Temsirolimus_NCI-H596

Organism: Homo sapiens
Source: Harmonizome dataset Tahoe Therapeutics Tahoe 100M Perturbation Atlas
Set type: drug perturbation
Association: gene-drug perturbation associations by differential expression of gene following drug perturbation
Measurement: gene expression by RNA-seq

Temsirolimus perturbation in NCI-H596 cell line (Tahoe Therapeutics)

Increased expression (100):
- IGF2 (insulin like growth factor 2)
- DSCAM (DS cell adhesion molecule)
- PMEPA1 (prostate transmembrane protein, androgen induced 1)
- NKD1 (NKD inhibitor of Wnt signaling pathway 1)
- COL6A3 (collagen type VI alpha 3 chain)
- AGAP1 (ArfGAP with GTPase domain, ankyrin repeat and PH domain 1)
- MYOF (myoferlin)
- ZNF292 (zinc finger protein 292)
- SLC38A2 (solute carrier family 38 member 2)
- SPTBN1 (spectrin beta, non-erythrocytic 1)
- SERPINE1 (serpin family E member 1)
- HIVEP2 (HIVEP zinc finger 2)
- ASPH (aspartate beta-hydroxylase)
- TRIO (trio Rho guanine nucleotide exchange factor)
- USP34 (ubiquitin specific peptidase 34)
- SND1 (staphylococcal nuclease and tudor domain containing 1)
- ERRFI1 (ERBB receptor feedback inhibitor 1)
- TBC1D22A (TBC1 domain family member 22A)
- HERC4 (HECT and RLD domain containing E3 ubiquitin protein ligase 4)
- PARD3 (par-3 family cell polarity regulator)
- AHNAK (AHNAK nucleoprotein)
- SQSTM1 (sequestosome 1)
- MACF1 (microtubule actin crosslinking factor 1)
- GBE1 (1,4-alpha-glucan branching enzyme 1)
- ROBO2 (roundabout guidance receptor 2)
- RABGAP1L (RAB GTPase activating protein 1 like)
- EGR1 (early growth response 1)
- CARD16 (caspase recruitment domain family member 16)
- NAV2 (neuron navigator 2)
- GLG1 (golgi glycoprotein 1)
- ZNF638 (zinc finger protein 638)
- IGFBP3 (insulin like growth factor binding protein 3)
- PTK2 (protein tyrosine kinase 2)
- BRAF (B-Raf proto-oncogene, serine/threonine kinase)
- RERE (arginine-glutamic acid dipeptide repeats)
- ENO1 (enolase 1)
- PCNX4 (pecanex 4)
- MYCBP2 (MYC binding protein 2)
- BACE2 (beta-secretase 2)
- JMJD1C (jumonji domain containing 1C)
- HSP90AB1 (heat shock protein 90 alpha family class B member 1)
- NPM1 (nucleophosmin 1)
- INTS6 (integrator complex subunit 6)
- ZBTB20 (zinc finger and BTB domain containing 20)
- HMGA2 (high mobility group AT-hook 2)
- SETD5 (SET domain containing 5)
- LPP (LIM domain containing preferred translocation partner in lipoma)
- DNAJC5 (DnaJ heat shock protein family (Hsp40) member C5)
- VCL (vinculin)
- FNIP1 (folliculin interacting protein 1)
- PPFIBP1 (PPFIB scaffold protein 1)
- GPC6 (glypican 6)
- RORA (RAR related orphan receptor A)
- AKAP9 (A-kinase anchoring protein 9)
- ARIH1 (ariadne RBR E3 ubiquitin protein ligase 1)
- COPA (coat protein complex I subunit alpha)
- REV3L (REV3 like, DNA directed polymerase zeta catalytic subunit)
- CMIP (c-Maf inducing protein)
- NAV1 (neuron navigator 1)
- NBAS (NBAS subunit of NRZ tethering complex)
- ZSWIM6 (zinc finger SWIM-type containing 6)
- BRIP1 (BRCA1 interacting DNA helicase 1)
- PIK3C2A (phosphatidylinositol-4-phosphate 3-kinase catalytic subunit type 2 alpha)
- HSP90AA1 (heat shock protein 90 alpha family class A member 1)
- P4HB (prolyl 4-hydroxylase subunit beta)
- DCBLD2 (discoidin, CUB and LCCL domain containing 2)
- YWHAZ (tyrosine 3-monooxygenase/tryptophan 5-monooxygenase activation protein zeta)
- IQGAP1 (IQ motif containing GTPase activating protein 1)
- ERBIN (erbb2 interacting protein)
- RAB7A (RAB7A, member RAS oncogene family)
- OSMR (oncostatin M receptor)
- NR3C1 (nuclear receptor subfamily 3 group C member 1)
- LRBA (LPS responsive beige-like anchor protein)
- CDC42BPA (CDC42 binding protein kinase alpha)
- SEMA3A (semaphorin 3A)
- CRIM1 (cysteine rich transmembrane BMP regulator 1)
- NDRG1 (N-myc downstream regulated 1)
- GRB10 (growth factor receptor bound protein 10)
- PTPRM (protein tyrosine phosphatase receptor type M)
- WDFY3 (WD repeat and FYVE domain containing 3)
- MBD5 (methyl-CpG binding domain protein 5)
- TENM3 (teneurin transmembrane protein 3)
- SBF2 (SET binding factor 2)
- GPHN (gephyrin)
- SH3KBP1 (SH3 domain containing kinase binding protein 1)
- TCF7L2 (transcription factor 7 like 2)
- RASA2 (RAS p21 protein activator 2)
- ZC3HAV1 (zinc finger CCCH-type containing, antiviral 1)
- SYT1 (synaptotagmin 1)
- SLTM (SAFB like transcription modulator)
- ANTXR2 (ANTXR cell adhesion molecule 2)
- MAP4K4 (mitogen-activated protein kinase kinase kinase kinase 4)
- S100A6 (S100 calcium binding protein A6)
- SMYD3 (SET and MYND domain containing 3)
- SRPK2 (SRSF protein kinase 2)
- CAVIN1 (caveolae associated protein 1)
- COL6A2 (collagen type VI alpha 2 chain)
- CREB5 (cAMP responsive element binding protein 5)
- CEP170 (centrosomal protein 170)
- LOC112694756 (uncharaterized LOC112694756)

Decreased expression (100):
- GAPDH (glyceraldehyde-3-phosphate dehydrogenase)
- PDE4D (phosphodiesterase 4D)
- FTL (ferritin light chain)
- HSPA5 (heat shock protein family A (Hsp70) member 5)
- VIM (vimentin)
- MT2A (metallothionein 2A)
- NALF1 (NALCN channel auxiliary factor 1)
- PDE3A (phosphodiesterase 3A)
- HSP90B1 (heat shock protein 90 beta family member 1)
- PTMA (prothymosin alpha)
- WSB1 (WD repeat and SOCS box containing 1)
- ELL2 (elongation factor for RNA polymerase II 2)
- EXT1 (exostosin glycosyltransferase 1)
- KMT2C (lysine methyltransferase 2C)
- MMAB (metabolism of cobalamin associated B)
- TM4SF1 (transmembrane 4 L six family member 1)
- RPS6 (ribosomal protein S6)
- SRGAP1 (SLIT-ROBO Rho GTPase activating protein 1)
- CNOT2 (CCR4-NOT transcription complex subunit 2)
- FN1 (fibronectin 1)
- CXCL8 (C-X-C motif chemokine ligand 8)
- ERO1A (endoplasmic reticulum oxidoreductase 1 alpha)
- TPT1 (tumor protein, translationally-controlled 1)
- FAM13A (family with sequence similarity 13 member A)
- CANX (calnexin)
- CDH11 (cadherin 11)
- ADAMTS6 (ADAM metallopeptidase with thrombospondin type 1 motif 6)
- TMSB10 (thymosin beta 10)
- EGFR (epidermal growth factor receptor)
- ELOVL5 (ELOVL fatty acid elongase 5)
- AKAP12 (A-kinase anchoring protein 12)
- PRRC2C (proline rich coiled-coil 2C)
- ALCAM (activated leukocyte cell adhesion molecule)
- SCD (stearoyl-CoA desaturase)
- RPL35A (ribosomal protein L35a)
- NAMPT (nicotinamide phosphoribosyltransferase)
- SLC2A3 (solute carrier family 2 member 3)
- ZMYM2 (zinc finger MYM-type containing 2)
- RBPJ (recombination signal binding protein for immunoglobulin kappa J region)
- ZMYND8 (zinc finger MYND-type containing 8)
- FTH1 (ferritin heavy chain 1)
- PTBP3 (polypyrimidine tract binding protein 3)
- DOCK4 (dedicator of cytokinesis 4)
- UBE2E2 (ubiquitin conjugating enzyme E2 E2)
- INHBA (inhibin subunit beta A)
- DST (dystonin)
- OGA (O-GlcNAcase)
- EIF1 (eukaryotic translation initiation factor 1)
- RIGI (RNA sensor RIG-I)
- RPL23 (ribosomal protein L23)
- ANXA2 (annexin A2)
- ESYT2 (extended synaptotagmin 2)
- ARL6IP1 (ARL6 interacting reticulophagy regulator 1)
- PLEKHA5 (pleckstrin homology domain containing A5)
- LSAMP (limbic system associated membrane protein)
- SLC38A1 (solute carrier family 38 member 1)
- COG5 (component of oligomeric golgi complex 5)
- PDLIM5 (PDZ and LIM domain 5)
- FNDC3A (fibronectin type III domain containing 3A)
- PRKD3 (protein kinase D3)
- KDM2A (lysine demethylase 2A)
- CDH13 (cadherin 13)
- LIMS1 (LIM zinc finger domain containing 1)
- MYO10 (myosin X)
- TAX1BP1 (Tax1 binding protein 1)
- TCF12 (transcription factor 12)
- NBEAL1 (neurobeachin like 1)
- HNRNPD (heterogeneous nuclear ribonucleoprotein D)
- LTBP1 (latent transforming growth factor beta binding protein 1)
- MARCHF7 (membrane associated ring-CH-type finger 7)
- MAML3 (mastermind like transcriptional coactivator 3)
- HSPH1 (heat shock protein family H (Hsp110) member 1)
- KCNQ5 (potassium voltage-gated channel subfamily Q member 5)
- TXNRD1 (thioredoxin reductase 1)
- TMEM165 (transmembrane protein 165)
- RPL26 (ribosomal protein L26)
- PSD3 (pleckstrin and Sec7 domain containing 3)
- UBR5 (ubiquitin protein ligase E3 component n-recognin 5)
- EPS8 (EGFR pathway substrate 8, signaling adaptor)
- TAF15 (TATA-box binding protein associated factor 15)
- RUNX1 (RUNX family transcription factor 1)
- CACNA2D3 (calcium voltage-gated channel auxiliary subunit alpha2delta 3)
- FNDC3B (fibronectin type III domain containing 3B)
- NUFIP2 (nuclear FMR1 interacting protein 2)
- HIBADH (3-hydroxyisobutyrate dehydrogenase)
- AKT3 (AKT serine/threonine kinase 3)
- MED13 (mediator complex subunit 13)
- ELOF1 (elongation factor 1)
- GMDS (GDP-mannose 4,6-dehydratase)
- RICTOR (RPTOR independent companion of MTOR complex 2)
- B2M (beta-2-microglobulin)
- SLC2A13 (solute carrier family 2 member 13)
- DOCK5 (dedicator of cytokinesis 5)
- HDLBP (high density lipoprotein binding protein)
- EFNA5 (ephrin A5)
- HMGB2 (high mobility group box 2)
- DPP10 (dipeptidyl peptidase like 10)
- CPEB4 (cytoplasmic polyadenylation element binding protein 4)
- TGFBI (transforming growth factor beta induced)
- SMAD3 (SMAD family member 3)
